Organism: Homo sapiens
Source: Enrichr library RNAseq Automatic GEO Signatures Human
Set type: genes differentially expressed between conditions of a GEO RNA-seq study

Up-regulated or higher (250):
A2M, AC005943.2, AC112198.1, AC129492.1, AC243687.1, ACER2, ADGRF5, ADM, ADORA2A, AFAP1L1, AK4, AKAP12, ALDOC, ALPL, ANGPT2, ANGPTL4, ANKRD37, ANO2, ANO6, ANTXR1, APLN, ARHGEF28, ARHGEF37, ARL2-SNX15, ARL4C,
ARRDC3, BACE2, BCL2L11, BDKRB2, BHLHE40, BLCAP, BMF, BNIP3L, C1orf21, CALCRL, CARD16, CCL2, CD109, CD34, CDH13, CELSR1, CHRNA1, CLDN3, CLEC2B, CNKSR3, COL1A2, COL4A1, COL4A2, CPXM2, CREBRF,
CSF1, CSGALNACT1, CTHRC1, CTSS, CXCL12, CXCR4, DDIT4, DDIT4L, DEPP1, DGKD, DIAPH2, DKK3, DLL4, DNAH8, DUSP6, EEF1A1P5, EFNA1, EGLN3, EHD3, ELAPOR2, EMCN, ENKUR, ENO2, ENTREP1, EPHB1,
ESM1, ETS1, FABP3, FAM89A, FBXO32, FER1L4, FILIP1L, FOLH1, FRAS1, GALNT15, GPRC5B, GYPC, HDAC9, HIF3A, HLX, HMGCS1, HSD17B2, ICAM1, IFI27, IL32, IL3RA, IL4I1, IL4R, INHBA, ISCA1P1,
ITGA10, ITGA11, ITM2A, JUNB, KCNN2, KCTD16, KCTD8, KDM3A, KIF17, KLF13, KLF6, KLHL24, LBH, LEPR, LRP1, MAFK, MAGI1, MAMDC2, MAML2, MAP3K7CL, MAPK13, MEX3B, MMP10, MN1, MT-ATP8,
MTMR10, MTRNR2L11, MTRNR2L12, MTRNR2L4, MTRNR2L6, MTSS1, MXI1, MYCT1, MYLK, MYO1E, N4BP3, NDRG1, NEDD4L, NEDD9, NFATC2, NID2, NIPAL2, NNAT, NOG, NOTCH4, NR4A1, NRP2, NTN4, NUAK1, OPTN,
P2RX7, P4HA1, PAM, PCDH12, PCDH17, PDGFB, PDGFD, PDZD2, PGF, PIK3R6, PLA2G4C, PLAC8, PLEKHO1, PNRC1, PODXL, POU2F2, PPARG, PPFIA4, PPM1H, PPP1R9A, PRDM1, PROS1, PTGIS, PTGS1, PTPRB,
PTPRM, PTPRR, PXDN, QPCT, RAP1GAP2, RASA4, RASGRF2, RASGRP3, RASSF2, RASSF4, RGCC, RP11-693N9.2, RP4-613B23.5, RPS28P7, RPS2P55, SATB1, SELE, SEMA6D, SERPINE2, SERTAD4, SGCE, SGIP1, SIRPA, SIRPB2, SLC12A2,
SLC17A5, SLC2A1, SLC2A3, SLC6A6, SLC8A3, SLC9C2, SNCAIP, SNTB1, SNX33, SORBS2, SPAG4, SPINT2, SPRY1, SPRY4, ST3GAL6, ST8SIA6, STC1, SULF2, SULT1C4, SYNM, SYNPO, SYTL2, TCIM, TGFBI, TIMP3,
TLR2, TM4SF18, TMEM45A, TNFAIP3, TNS3, TP53INP2, TPM1, TSPAN18, TXNIP, UACA, UBE2J1, UGCG, UNC5C, VAT1L, VAV3, VEGFA, VEGFC, VIP, VWF, VWFP1, XIRP2, YPEL2, YPEL5, ZFP36L2, ZNF704

Down-regulated or lower (250):
MSMP, GGT5, RFC4, ODC1, PRELID1, WDR4, PGAM5, SAPCD2, DHH, FASTKD4, YDJC, GAL, SLC25A10, CLUH, NOLC1, PIF1, CCNF, AURKA, FANCI, AUNIP, FOXC2, CDCA3, TYMS, CHTF18, LY75-CD302,
SUV39H1, EBNA1BP2, MSH5-SAPCD1, DKC1, TFRC, NOP56, IARS1, LMNB2, CENPM, NME1, MTHFD1, HROB, MGARP, ZWINT, TUBA1C, EXOSC5, METTL1, PFAS, SKA3, FST, NOP2, PDCD2L, RP11-1070B7.2, NDUFAF8, ANKRD30BL,
FSTL5, UBE2C, HMBS, ATAD3B, HSPE1, CDCA5, WDR76, STOML2, SACK1D, SULT1E1, KNSTRN, PCDH7, ATAD3A, KRT18, ADAMTS9, BIRC5, EXOSC2, MIS18A, KIF2C, RECQL4, FAH, FANCA, SNX15, SKA1, RIN1,
FANCD2, NDC1, E2F2, UBE2S, TCOF1, CKS1B, SLC5A6, GPATCH4, EIF5A, IGHVII-30-43, RRS1, MRPL12, NPM3, CDC20, MCM6, RSPO3, NF2, ESPL1, GCSH, CLN6, PLEKHG3, POLR3H, BRIX1, THOP1, NCLN,
MAP2K6, NOP16, DHRS11, PNO1, PRR7, SERPIND1, PA2G4, FOSL1, ELMOD1, PLK1, CHAF1A, TACC3, RRP9, RANBP1, DSCC1, CENPV, DNMT1, HMGA1, KAT2A, DKK1, PDSS1, NUCLEOLIN, TRBV12-4, STEAP1, MCM2,
TRIM14, LAMA5, PLXNA4, AIMP2, PRIM1, TCF19, TROAP, SPC24, TUBA1B, MCM4, PKMYT1, IPO4, GEMIN5, NTSR1, NOS3, RAD54L, NCAPH, ASF1B, CEP72, KRT7, MCM7, WDR62, BAG2, CTPS1, TMEM201,
MYBBP1A, NOP58, RFC3, SLC25A19, G0S2, MCM5, CDCA8, TOX, SEMA3A, TRAP1, UHRF1, NOL6, PPIF, CADM3, HSPD1, CSE1L, ORC1, C1QBP, TRIP13, FARSB, STX1A, FKBP4, POLE3, CST1, DBF4,
POP7, LRR1, ATIC, H2AX, PRSS3, PDF, EEFSEC, GABBR2, ADISSP, MYBL2, MCM3, POLD1, IL33R, MEST, FEN1, RRM2, SRM, GJA4, SPAAR, UBE2T, GPRC5A, CLSPN, POLE2, GINS1, SDF2L1,
GPAT2, ADTRP, CDC25A, FUT8, POLA2, TEDC1, MFSD2A, RGS4, ID1, CDC6, TOE1, CDCA2, PAICS, TMEM160, NR2F1, MCM10, AURKB, TUBB4B, MAD2L1, CCDC86, GINS2, NUDC, CHAF1B, PSRC1, EXO1,
POLRMT, CACYBP, DAW1, TEDC2, PTX3, KIF22, PINX1, KIF18B, CCNB1, CDC45, BLM, E2F1, BOP1, CLDN11, ALDH1A2, CYP26B1, BRCA1, HPDL, C19orf48P, ECI2, TIPIN, TPX2, DTL, MRTO4, IFRD2

Gene list: Implication Noncoding Hypoxia Revealed GSE76743 1
Study: GSE76743
